# BRD-K04853698_-666_MCF7_6.0_h_10.0_um

Organism: Homo sapiens
Source: Harmonizome dataset LINCS L1000 CMAP Signatures of Differentially Expressed Genes for Small Molecules
Set type: small molecule perturbation
Association: gene-small molecule associations by differential expression of gene following small molecule perturbation
Measurement: gene expression by L1000 assay

Increased expression (217):
1060P11.3 A2M ACKR3 AKAP13 APOD AREG ARID4B ATF3 ATP1B1 BCL3 BEX4 BHLHE40 BIRC3 BMP2 BRD2 BTG1 BTG2 C3orf52 CADM1 CAV1 CCL20 CCL4 CCN1 CCN2 CCNL1
CD24 CD44 CD55 CD83 CD9 CEBPD CEMIP2 CHI3L1 CITED2 CLEC2B COL1A1 COL6A3 COL9A2 COXFA4L2 CREM CSF1 CX3CL1 CXADR CXCL10 CXCL11 CXCL8 CXCL9 DDR1 DHCR24 DLX2
DUSP1 DUSP2 DUSP4 DUSP5 EFNA1 EGR1 EGR2 EGR3 EIF5A EMP1 ENAH ENO2 EPAS1 EPHA2 ERBB4 ETS2 EZR F2RL1 FBLN1 FN1 FNDC3B FOS FOSB FOSL1 FOSL2
FOXO1 FRZB GADD45A GADD45B GATA6 GCH1 GEM GPRC5A H1-2 H2AC6 H2BC12 H2BC12L H2BC21 H2BC4 H2BC5 H4C8 HBEGF HES1 HLA-B ICAM1 ID1 ID4 IER2 IER3 IER5
IFI27 IFRD1 IGFBP3 IL32 IRF1 ISG20 JAG1 JUN JUNB JUND KDM6B KLF10 KLF4 KLF6 LGALS3BP LIF LMO3 LRRC15 LTB LUM MAFF MAP2K3 MAP3K8 MCL1 MFAP2
MIR22HG MT1E MT1F MT1G MT1H MT1HL1 MT1X MT2A MTSS1 MYC MYO10 NAMPT NEDD4L NEDD9 NFATC1 NFIL3 NFKBIA NFKBIE NPC1 NR4A1 NR4A2 NR4A3 NTS NUP58 PER1
PER2 PHLDA1 PHLDA2 PIM1 PLAUR PLPP3 PMAIP1 PON3 PPP1R15A PRSS21 PTP4A1 RELB RFTN1 RGCC RGS16 RGS2 RHOB RLF RND1 RRAGC RYBP S100P SAT1 SCGB2A2 SDC4
SELENBP1 SERPINA5 SFTPB SFTPC SFTPD SIK1 SINHCAF SLC2A3 SLC2A6 SMAD7 SOD2 SOX4 SOX9 SST STK38L STX1A SULF1 TCF7L2 TCIM TFAP2A TICAM1 TIMP3 TIPARP TM4SF1 TMEM158
TMEM45A TMPRSS3 TNFAIP3 TNFRSF12A TPD52 TRIB1 TRIM36 TSC22D1 TSC22D2 TSC22D3 TUBB2A TUFT1 UPP1 VEGFA XIST ZC3H12A ZFP36

Decreased expression (122):
- ADD3 (adducin 3)
- ANPEP (alanyl aminopeptidase, membrane)
- APPBP2 (amyloid beta precursor protein binding protein 2)
- ARL6IP1 (ARL6 interacting reticulophagy regulator 1)
- ASPM (assembly factor for spindle microtubules)
- ASXL2 (ASXL transcriptional regulator 2)
- ATMIN (ATM interactor)
- B3GNT1
- BRCA1 (BRCA1 DNA repair associated)
- BUB1 (BUB1 mitotic checkpoint serine/threonine kinase)
- C6orf62 (chromosome 6 open reading frame 62)
- CALM1 (calmodulin 1)
- CBR3 (carbonyl reductase 3)
- CBX3 (chromobox 3)
- CBX5 (chromobox 5)
- CCNA2 (cyclin A2)
- CCNF (cyclin F)
- CCNG1 (cyclin G1)
- CDC20 (cell division cycle 20)
- CDKN3 (cyclin dependent kinase inhibitor 3)
- CENPA (centromere protein A)
- CRTAP (cartilage associated protein)
- CRYL1 (crystallin lambda 1)
- DAG1 (dystroglycan 1)
- DDB2 (damage specific DNA binding protein 2)
- DEFB1 (defensin beta 1)
- DEPDC1 (DEP domain containing 1)
- DLGAP5 (DLG associated protein 5)
- DNMT3B (DNA methyltransferase 3 beta)
- DPYSL2 (dihydropyrimidinase like 2)
- EFCAB11 (EF-hand calcium binding domain 11)
- ERBB3 (erb-b2 receptor tyrosine kinase 3)
- FAM111A (FAM111 trypsin like peptidase A)
- FSTL1 (follistatin like 1)
- GATM (glycine amidinotransferase)
- GTF3A (general transcription factor IIIA)
- GTSE1 (G2 and S-phase expressed 1)
- HMMR (hyaluronan mediated motility receptor)
- HOXC6 (homeobox C6)
- HSDL2 (hydroxysteroid dehydrogenase like 2)
- HSPA1A (heat shock protein family A (Hsp70) member 1A)
- HSPA8 (heat shock protein family A (Hsp70) member 8)
- IPO5 (importin 5)
- JPT2 (Jupiter microtubule associated homolog 2)
- KANK2 (KN motif and ankyrin repeat domains 2)
- KHDRBS3 (KH RNA binding domain containing, signal transduction associated 3)
- KIF14 (kinesin family member 14)
- KIF18B (kinesin family member 18B)
- KIF20A (kinesin family member 20A)
- KIF4A (kinesin family member 4A)
- LIMS1 (LIM zinc finger domain containing 1)
- LMO2 (LIM domain only 2)
- LYPLA1 (lysophospholipase 1)
- MCM6 (minichromosome maintenance complex component 6)
- MFAP3L (microfibril associated protein 3 like)
- MKI67 (marker of proliferation Ki-67)
- MRPL19 (mitochondrial ribosomal protein L19)
- MSH2 (mutS homolog 2)
- MTDH (metadherin)
- NDC80 (NDC80 kinetochore complex component)
- NES (nestin)
- NMI (N-myc and STAT interactor)
- NOSIP (nitric oxide synthase interacting protein)
- NR2F2 (nuclear receptor subfamily 2 group F member 2)
- NUP62 (nucleoporin 62)
- PACSIN3 (protein kinase C and casein kinase substrate in neurons 3)
- PARP2 (poly(ADP-ribose) polymerase 2)
- PBK (PDZ binding kinase)
- PCM1 (pericentriolar material 1)
- PIR (pirin)
- PKP4 (plakophilin 4)
- PLK1 (polo like kinase 1)
- POLE2 (DNA polymerase epsilon 2, accessory subunit)
- PRIM1 (DNA primase subunit 1)
- PROM1 (prominin 1)
- PSIP1 (PC4 and SRSF1 interacting protein 1)
- PSRC1 (proline and serine rich coiled-coil 1)
- PXDN (peroxidasin)
- RAB31 (RAB31, member RAS oncogene family)
- RACGAP1 (Rac GTPase activating protein 1)
- RAD54B (RAD54 homolog B)
- RAP2A (RAP2A, member of RAS oncogene family)
- RBM47 (RNA binding motif protein 47)
- RGS5 (regulator of G protein signaling 5)
- RIDA (reactive intermediate imine deaminase A)
- RPL27A (ribosomal protein L27a)
- RPS11 (ribosomal protein S11)
- RPS27L (ribosomal protein S27 like)
- RRM1 (ribonucleotide reductase catalytic subunit M1)
- SEC22B (SEC22 homolog B, vesicle trafficking protein)
- SEL1L3 (SEL1L family member 3)
- SKAP2 (src kinase associated phosphoprotein 2)
- SLC1A1 (solute carrier family 1 member 1)
- SLC37A4 (solute carrier family 37 member 4)
- SLC7A11 (solute carrier family 7 member 11)
- SMARCC1 (SWI/SNF related BAF chromatin remodeling complex subunit C1)
- SMC2 (structural maintenance of chromosomes 2)
- SORD (sorbitol dehydrogenase)
- SORL1 (sortilin related receptor 1)
- SPC25 (SPC25 component of NDC80 kinetochore complex)
- STAMBP (STAM binding protein)
- TACC3 (transforming acidic coiled-coil containing protein 3)
- TBC1D16 (TBC1 domain family member 16)
- TDP1 (tyrosyl-DNA phosphodiesterase 1)
- TFDP1 (transcription factor Dp-1)
- TM9SF2 (transmembrane 9 superfamily member 2)
- TMPO (thymopoietin)
- TMT1A (thiol methyltransferase 1A)
- TOP2A (DNA topoisomerase II alpha)
- TRAK2 (trafficking kinesin protein 2)
- TRIM14 (tripartite motif containing 14)
- TTK (TTK protein kinase)
- TUBA4A (tubulin alpha 4a)
- TYMS (thymidylate synthetase)
- VCAN (versican)
- VRK1 (VRK serine/threonine kinase 1)
- XPOT (exportin for tRNA)
- XRCC5 (X-ray repair cross complementing 5)
- ZC3H13 (zinc finger CCCH-type containing 13)
- ZMYM3 (zinc finger MYM-type containing 3)
- ZNF106 (zinc finger protein 106)
- ZNF185 (zinc finger protein 185 with LIM domain)
